# GSE248858 6 V 7 TCPOBOP MOUSE

Organism: Mus musculus
Source: Enrichr library RummaGEO DrugPerturbations 2025
Set type: genes differentially expressed after treatment with a drug or compound
Resource: https://rummageo.com/

Up-regulated or higher (190):
Omd, Elovl1, Krt18, Capns1, Sesn3, Crip2, Cdca2, Grin2d, Washc3, Pcolce2, Tnfaip1, Mxd3, Fis1, Rhou, Tpx2, Pola1, Fam171a1, Fzd10, Col12a1, Gdf1, Nedd9, Fdx1, Mctp2, Blmh, Txndc17,
Lcn2, Acta1, Tpr, H3-3B, Pla2g6, Tnni2, Hrk, Mrap, Abcc4, Nrg1, Adss1, Rgs2, Por, Pik3cb, Ybx3, Cnmd, Spg21, Jazf1, Fyb2, Serpina6, Cd83, Sidt1, Ndufa5, Rpl17, Tmsb4x,
Ormdl3, P2rx4, Gadd45b, Aamp, Syt1, Ostf1, Timm8a1, Nup205, Kdsr, Fam110c, Atox1, Tomm7, Fam107b, Atr, Prom1, Ndufa8, Plekhf2, Pals2, Cenpe, Pdha1, Pef1, Smco4, Snx10, Tc2n, Glipr1,
Hpx, Gng11, Rbp1, Anxa2, Rplp2, Cdk4, Cacna1f, Nceh1, Psmc3, Mtln, Ckap2, Lonp1, Ctss, Nudt4, Rhbdd2, Ikbke, Tuba8, Dock8, Lratd1, Tmem176b, Lamp5, Tmem271rt, Lect2, Atg7, Flnb,
Klf6, Gpx4, Fkbp1a, Pimreg, Smpd3, Aph1b, Tmem176a, Calcr, Rps23, Ccnd1, Rtraf, Nebl, Keap1, Inf2, Stradb, Agtpbp1, Slc13a3, Srxn1, Xirp1, Endod1, Cyb5a, Snupn, Mrpl28, Atp6v1b2, Ccl2,
Il1rapl1, Fndc5, Prss8, Fzd8, Chmp2b, Pgap2, Vti1b, Fabp4, Tmem192, Arpp19, Kcnj2, Col1a2, Glrx5, Tie1, Col1a1, G3bp2, Actg1, E2f2, Atp5me, Smarca2, Enc1, Chaf1b, Inpp5j, Racgap1, Neurl1b,
Fez2, Hat1, S100a8, Clic1, Hmgcl, Trappc4, Trappc1, Rps13, Cdk18, Ginm1, Lgals3, Slc5a1, Agl, Ect2, Tagln2, Erc2, Ptges, Ggt1, Lhx6, Vps26c, Tfcp2l1, Sox4, Plek, Ncald, Rps27l,
Atp5mj, Sar1b, Pou2af3, Pnliprp1, Podn, Aamdc, Cbx3, Gpnmb, Rarb, Pklr, Ccn4, Lamtor1, Gdf15, Pfn2, Dynlrb1

Down-regulated or lower (66):
- Zfp276 (zinc finger protein (C2H2 type) 276)
- Fndc4 (fibronectin type III domain containing 4)
- Nfxl1 (nuclear transcription factor, X-box binding-like 1)
- Nhej1 (non-homologous end joining factor 1)
- Trpm6 (transient receptor potential cation channel, subfamily M, member 6)
- Gabbr2 (gamma-aminobutyric acid type B receptor subunit 2)
- Crb2 (crumbs family member 2)
- Srms (src-related kinase lacking C-terminal regulatory tyrosine and N-terminal myristylation sites)
- Klhdc7b (kelch domain containing 7B)
- Bend7 (BEN domain containing 7)
- Rgl3 (ral guanine nucleotide dissociation stimulator-like 3)
- Loxl1 (lysyl oxidase-like 1)
- Gramd4 (GRAM domain containing 4)
- Mdn1 (midasin AAA ATPase 1)
- Nadsyn1 (NAD synthetase 1)
- Tbce (tubulin-specific chaperone E)
- Tial1 (Tia1 cytotoxic granule-associated RNA binding protein-like 1)
- Epcip (exosomal polycystin 1 interacting protein)
- Pde4a (phosphodiesterase 4A, cAMP specific)
- Nr1i3 (nuclear receptor subfamily 1, group I, member 3)
- Optn (optineurin)
- Xylb (xylulokinase homolog (H. influenzae))
- Camkk2 (calcium/calmodulin-dependent protein kinase kinase 2, beta)
- Smim1 (small integral membrane protein 1)
- Slc26a4 (solute carrier family 26, member 4)
- Nhlrc4 (NHL repeat containing 4)
- Znrf3 (zinc and ring finger 3)
- Gcc1 (golgi coiled coil 1)
- Rac3 (Rac family small GTPase 3)
- Plin4 (perilipin 4)
- Rnf215 (ring finger protein 215)
- Arrdc2 (arrestin domain containing 2)
- Ccdc159 (coiled-coil domain containing 159)
- Nkd1 (naked cuticle 1)
- Hnrnpdl (heterogeneous nuclear ribonucleoprotein D-like)
- Bmp1 (bone morphogenetic protein 1)
- Tcf7l1 (transcription factor 7 like 1 (T cell specific, HMG box))
- Pald1 (phosphatase domain containing, paladin 1)
- Rtn4rl1 (reticulon 4 receptor-like 1)
- Fam227b (family with sequence similarity 227, member B)
- Rmdn2 (regulator of microtubule dynamics 2)
- Ankrd10 (ankyrin repeat domain 10)
- Csad (cysteine sulfinic acid decarboxylase)
- Vegfa (vascular endothelial growth factor A)
- Dna2 (DNA replication helicase/nuclease 2)
- Esx1 (extraembryonic, spermatogenesis, homeobox 1)
- Tedc2 (tubulin epsilon and delta complex 2)
- Itih3 (inter-alpha trypsin inhibitor, heavy chain 3)
- Dab1 (disabled 1)
- Sppl2b (signal peptide peptidase like 2B)
- Col27a1 (collagen, type XXVII, alpha 1)
- Slc12a7 (solute carrier family 12, member 7)
- Ccdc39 (coiled-coil domain containing 39)
- Abi3bp (ABI family member 3 binding protein)
- Acsm4 (acyl-CoA synthetase medium-chain family member 4)
- Grik3 (glutamate receptor, ionotropic, kainate 3)
- Inpp5e (inositol polyphosphate-5-phosphatase E)
- Fam237b (family with sequence similarity 237, member B)
- Cyb5r2 (cytochrome b5 reductase 2)
- Scarb1 (scavenger receptor class B, member 1)
- Aifm3 (apoptosis-inducing factor, mitochondrion-associated 3)
- Notum (notum palmitoleoyl-protein carboxylesterase)
- Slc39a2 (solute carrier family 39 (zinc transporter), member 2)
- Prlr (prolactin receptor)
- Hcrtr2 (hypocretin (orexin) receptor 2)
- Pde5a (phosphodiesterase 5A, cGMP-specific)

Study: GSE248858
